Irsogladine
Homo sapiens, Enrichr library LINCS L1000 Chem Pert Consensus Sigs

Set type: genes differentially expressed after treatment with a drug or compound
Resource: https://maayanlab.cloud/sigcom-lincs/#/Download

Up-regulated or higher (245):
HLA-DRA TOMM20 SLC39A4 KCNE4 RBM39 CD300A BEX1 PTDSS1 TMEM9B HSPA14 PTN PGAP3 PCDH17 CYB5R2 GFAP FRZB LDB2 FCGRT JPT1 CCT6A LAPTM4B LXN PRKCB CLIC2 PUF60
HSPE1 COL6A2 VCAM1 HEY1 DNAJA1 ARHGAP32 HSPH1 TSPAN7 SCRG1 LY6D ERGIC3 CPB1 METRN REEP5 STC1 MYLK DLK1 NHERF1 NME4 TMOD1 RGS2 TBXA2R ELF1 NUP85 NEDD4
GUCY1B1 COL5A1 CSE1L COL1A2 RARRES1 SLC75A1 PDGFRA ENG SLC35F2 SRSF6 ATP1B3 PDZRN3 KRT19 SSPN CXCL1 PBK RPN2 CRIP1 G3BP1 DOK5 TNFAIP6 TBX3 CXCL8 BBOX1 CD69
YWHAE VAV3 HNRNPA2B1 KLF10 TSPAN5 HLA-DRB1 EFHD1 CHPT1 ITM2A HMGB2 PSMD11 STEAP1 PSIP1 CXCL3 SNRPD3 C1QBP PSMC3 SELENBP1 PCOLCE GNG11 SFPQ RFC4 MMP11 MAPKAPK5 TSPAN8
TMSB15A CTSZ PI3 HAPLN1 TMEM45A FABP7 RRM1 HSPD1 CNOT2 FAM171A1 TNC UBE2C SELENOT AQP4 PRIM1 ALDH5A1 RPS4Y1 WNT5A PRPS2 MGP ADIRF CCNF ACP5 FAM111A COL6A3
SPON1 NTRK2 SDC2 TFRC SCML1 DAXX CDC42 DYNC1I1 RFC5 AEBP1 SERPINA3 SEPHS1 TBL1XR1 EIF5A SPRR3 SLC25A14 HSPA8 HSPA2 SYNE1 MDK ARHGEF6 BCAS1 A2M CCNB1 SLC39A14
ACSL5 LZTFL1 UNG RGS4 TMEM100 ROBO1 SLC35E3 ANGPT2 FCGBP DMAC2L CIAO3 AGL IFRD2 TRPS1 OLFM1 SMARCA2 CHI3L2 TM4SF1 COL11A1 NRN1 CBX7 HMGB1 WIF1 PGAM1 CCT2
MLF1 TRH RANBP1 HES1 YWHAB EIF1AY RCAN1 FGF13 ADD3 HNRNPM CXCL2 CBR3 DDX21 HAT1 SEH1L CDCA4 RBBP4 IRX5 COQ8A BAZ1A CD99 USP7 EGLN3 NUP107 ARID5B
EFNB2 FCGR3B SLC1A1 CKS1B CCN2 EIF4A3 COL3A1 MYBPC1 SMAD1 ALOX5 CIRBP LEF1 ABCG2 DEFB1 CD74 CLDN10 YWHAZ NOTCH3 DRC9 GJA1 HEPH BAALC LAGE3 DERA ID1
IFI16 CDKN2A HDGFL3 ALDH1A2 MRPS28 SET ID3 MARCKS LAPTM5 CA2 LMO2 COLEC12 RBMX LOX GMPS PROM1 AGPAT5 PAMR1 HSP90AA1 DIO2

Down-regulated or lower (249):
PEG10, IDH1, NDUFA3, PSAP, ZFP36L1, LIMCH1, INSM1, DACH1, CHST2, L1CAM, CCNG2, LSS, ZNF518A, TGFBR2, CLU, SPATS2L, NOTCH2NLA, ZYX, SULT1C2, ANXA3, SCD5, PLCB4, TACC2, PAPSS2, PDZK1,
SLCO1B3, MGLL, POLR2L, POMZP3, NDRG1, SOCS1, ALDH3A2, PPM1B, PACSIN2, FST, WIPI1, RBP4, KRT7, APOD, SFTPB, HMG20B, ZNF277, OSBPL9, ADH1B, CHGB, BCAR3, EPHB2, MRPS16, AMOTL2, CDC42EP3,
PPP1R9A, SMTN, CD36, BCL2L1, TIMM9, PLXNB2, TAX1BP3, LPP, BPIFA1, SOBP, TPSAB1, RBPJ, CTSD, PFDN2, DMXL2, SMC6, RFTN1, KCNJ15, FBXL12, MAMLD1, GSPT2, LPIN1, KRT18, CORO1A, PATJ,
CYFIP2, PPL, EPB41L4B, TYMP, SQSTM1, PRPF4, TIMP1, ZIC1, IGFBP4, BET1, NFATC3, TBC1D8, AGO3, BPHL, NADK, PCP4, MAOA, WSB1, SCG5, G6PD, TMEM176B, KLC1, CCL19, DEGS1, EFR3A,
HTRA1, SCAF4, LTBR, PLEKHM1, GRB14, PIEZO2, NR3C1, CTBP2, PLAAT3, DDAH1, LIMA1, MET, PON3, CAST, OSBPL10, APMAP, PRKAR2B, HOXB6, NEU1, TFF1, SRD5A1, BAX, ST3GAL5, NUCB1, WDR13,
HOOK2, AKAP9, GPX3, SEMA3B, LRP5, ALDH2, ITSN2, TSC22D1, LPCAT1, PHC2, PTGIS, ATP8B4, COL4A3, TPSB2, LAMB1, RHOB, ZNF93, ADIPOQ, CCL2, FNBP1L, LEP, GGT1, CCN5, FSTL3, KIF14,
IL18, COL9A2, FXYD2, BIK, CHKA, TLR4, APBB2, COL9A3, GATAD1, CD9, STK38L, POLR2I, SCNN1A, STX12, CXCL13, FLNB, PAWR, ITGB1BP1, PDZD2, DLD, CILP, TNFSF10, MYOF, ST6GALNAC2, TUBB2B,
FLRT3, TGM2, INHBB, ASS1, DNAJB9, CFD, IFNAR1, FN1, ZKSCAN1, ACSL1, KANK1, JADE3, DOCK4, ITGA7, LGSN, SEL1L3, AOX1, RBPMS, TRAPPC3, SCARB2, DNAJC10, LPL, CES1, MAGEA4, AGR2,
BCL6, TIGAR, MLPH, TIMP4, HERPUD1, WASL, MPST, LGALS3BP, IGF2BP3, CAPN2, IGFBP2, PLA1A, TMPRSS3, ECPAS, HSD17B7, DNM1L, ADO, PMM2, ZSWIM8, ABCC10, PRDX2, TBL1X, HDLBP, CCR2, LEPR,
RRBP1, ZNHIT1, CLIC3, RETSAT, GDF15, MFAP5, PPA1, TES, ARPP19, WASHC4, TCF7L1, CXCL9, TTC39A, TARP, SOS1, ACSL3, TST, CHD9, ASAP2, NVL, C7, ALDH4A1, GNAS, NSDHL
